Mifepristone_NCI-H460
Homo sapiens, Harmonizome dataset Tahoe Therapeutics Tahoe 100M Perturbation Atlas

Mifepristone perturbation in NCI-H460 cell line (Tahoe Therapeutics)

Set type: drug perturbation
Association: gene-drug perturbation associations by differential expression of gene following drug perturbation
Measurement: gene expression by RNA-seq

Increased expression (100):
CDH11, EFNA5, COL5A2, ASPH, PDE10A, PDE4D, NPM1, PM20D1, NALF1, HSP90AB1, GRAMD1B, GDA, DST, ENO1, SLC39A8, CENPF, HSP90AA1, HSPD1, DNAJC5, RPL3, BZW1, LIMCH1, DYNC1H1, BNIP3, SPTBN1,
MCL1, COL4A5, MAML3, COL8A1, TRIO, PCBP3, CTSC, HNRNPA1, SMYD3, EEF2, SET, SFPQ, UCHL1, NAMPT, PCBP2, EPB41L3, EIF4B, RPL4, SPOCK1, MYOF, AHNAK, MKI67, HNRNPA2B1, TPM3, POTEF,
PSD3, IMMP2L, APLP2, HSPA8, LDHA, LAMC1, APP, EIF3A, MYL6, WDFY2, COL4A6, HNRNPU, TOP2A, SORBS2, RTN1, PBX1, SMC1A, SAMD4A, ABCC2, BCAR3, ANXA1, NEK7, RAD51B, ASPM, EIF4A1,
ACTG1, MYH9, PPFIBP1, EEF1A1, NFE2L1, TPR, CUL4A, CDC42BPA, ANP32B, USP9X, WWTR1, CKAP5, TBC1D5, YBX1, ARHGAP29, RABGAP1L, FLNA, GPC6, HADHA, CSGALNACT1, PTEN, GPRIN3, PRKAA2, CALR, SCARA5

Decreased expression (100):
GAPDH, CD55, TPT1, VIM, TM4SF1, TMSB10, RPS24, CYP1B1, RPS6, CXCL8, HSPA5, RPL35A, FTL, RPLP1, SPAG9, RPS23, TFPI2, PDE3A, PITPNC1, S100A10, RPL31, RPLP0, STC1, FNDC3A, ELL2,
ERO1A, WSB1, CDH13, RPL36A, HLA-B, RPL34, MAP7, HLA-A, RPS21, WARS1, RPS19, ATP2B1, SOX4, RPL12, ESYT2, RPS25, NUCKS1, RPS8, HERC4, UBC, GNAS, RBPJ, B2M, NDRG1, SLC38A2,
PLEKHA5, RPL19, PLCB1, RABGEF1, RPS16, IFIH1, RPL7A, RPS14, IER3, ZC3HAV1, RGS2, RPL38, P3H2, ATP1B3, HILPDA, KMT2E, CREB5, SOD2, WDR45B, DPP10, RPLP2, RAB1A, RPS13, TNFAIP3, NT5C2,
IGFBP3, S100A6, ASTN2, CNOT2, NBEAL1, KMT2C, RPS29, SLC2A3, NR4A2, SCD, RPL9, CUX1, VDAC1, FMNL2, RPS15, BMERB1, RPS11, RPL32, ABL2, RPL8, SLC16A6, RPL26, NFAT5, FN1, DHRSX
